Gene set: P300 Cbp Axis Lethal GSE162564 1
Species: Homo sapiens
Database: Enrichr library RNAseq Automatic GEO Signatures Human
Study: GSE162564
Set type: genes differentially expressed between conditions of a GEO RNA-seq study

Up-regulated or higher (250):
PSMC3IP, CDCA8, TUBA1B, ZNF367, CENPA, CDKN2C, DSN1, NCAPG, MYO5A, KIF11, NPC2, MAP3K3, C21orf58, UBE2S, SPAG5, ATCAY, IFIT5, RP13-582O9.6, HDAC6, KPNA2, H2AC16, FEN1, HAUS5, NCAPD2, MDFIC,
LONRF1, ETNK2, H1-4, POGLUT3, RRM1, LLGL1, KIF20A, ETV5, NAP1L3, CDKN3, BUB1, ATP11B, CIZ1, MPP2, TPX2, CENPF, UBE2T, H2AC12, TMEM170A, TLCD3B, KATNAL1, H2AC20, GRN, SNX24, H2BC17,
SACK1D, ZWINT, CDKN2D, KIF1A, CLSPN, PPP1R26, CIT, UBE2C, INSIG1, H1-2, COCH, ASF1B, RP11-382A20.3, DZIP1, LPGAT1, SLF2, NEIL3, H2AC6, LPCAT1, TP53I13, CCP110, CCNB2, AURKA, H2BC8, RFWD3,
ARHGAP33, ESPL1, H3C3, ZDHHC13, TSPAN33, COMMD4, CTB-50L17.10, NUSAP1, MYH14, APOLD1, SLFN11, KIF14, H2AC13, WDTC1, TUBB6, TPST1, PIMREG, ACAT2, PTK7, H2AC11, CKAP2L, DLGAP5, CDK1, KIF15, GBA1,
IDI1, H2BC21, CDCA3, TUBB4B, MEIOC, KIF23, TMCC2, TCEAL2, PARP2, DIAPH3, H2AZ2, CDC20, SPC24, GDI1, FBF1, DHFR, PCNT, MELK, CDCA5, IQGAP3, MXD3, CEP55, TAF6, H2BC11, CIC,
NEURL1B, HMGB3, CCNA2, PIF1, DVL2, TMOD2, KNL1, TTK, TUBB, SLC4A8, RACGAP1, TOP2A, HJURP, GAS2L3, MKI67, PHF1, ST3GAL3, SAMHD1, PSRC1, ARHGAP11A, RNFT2, TCTN2, TUBG1, ARHGEF39, MPHOSPH9,
CNP, OAS3, H2AX, ASPM, BBS2, H2BC13, H2BC5, FBXO5, SORT1, NEU1, AURKB, E2F7, GTSE1, ATRNL1, PLK1, AGBL5, ZMYND10, SHMT1, ENO2, ITM2C, RRM2, RECQL, UHRF1, TCF19, FAM184A,
VANGL1, PALLD, H2BC4, CDCA2, PRC1, ARPIN, AKAP12, H2AC17, NCAPD3, MYBL2, CEP85, NDE1, ANLN, KIFC1, CYLD, LIG1, DYNC2I2, PEG10, KMT5A, DHRS2, DONSON, WDR62, STMN1, BMAL2, CENPE,
H1-0, HMGN2, LMNB2, CCDC88A, FOXM1, FKBP9, NCAPG2, PAX6, MVD, ZNF165, MAGED1, KIF18B, EZH2, H1-5, CKAP2, BRD2, H2BC18, CCHCR1, BIRC5, PLK4, KIF2C, CCNF, VWA5A, ZDHHC12, TMEM106C,
INCENP, IFT56, PAF1, KIF18A, H3-3B, ESCO2, PTPRA, MYBL1, TULP3, STK17B, CCNB1, TROAP, TTBK2, FAM169A, KNSTRN, RNF157, RNASEH2A, SMC4, H3C11, TPM4, TWSG1, CENPI, TACC3, BAG6, PRMT2

Down-regulated or lower (250):
ACY1, GTF3C6, MCCC2, NET1, ZBTB10, PTCH1, PRSS23, AMACR, BEX1, KIF12, HIF1A, THBS1, KRT19, NDRG1, SLC45A3, PPP1R3B, SERHL2, KAZALD1, SORD, CLMN, F3, PLCB4, TENT5C, ABCC11, ARHGEF37,
CDH17, ERGIC1, TRIM36, C19orf48P, SCNN1A, CD44, S100A10, RPF2, TOB1, PMEPA1, AK4, PBLD, HMGCS2, TMBIM1, ARHGAP29, CHPT1, STEAP1, DPP4, C1orf116, SGK2, TRIM3, GMPR, GALNT10, TSPAN1, CROT,
SYT4, ARG2, ATP1A1, HOXB13, FOLH1, MAOA, DDIT4L, PROB1, SLC43A1, GADD45G, TMEFF2, INPP4B, PLXNA2, RHOC, TOMM70, ATP8B1, FAM162A, CNTNAP2, IDH1, BEND4, DNAAF5, KRT18, HID1, CFC1, MYO1A,
GNPNAT1, GJB1, MYBPC1, TFRC, VAV3, SLC12A2, GSR, BZW2, GPC6, GLUL, PDE4D, IRX3, ELAPOR1, S100P, ARFGEF3, AKAP1, HOPX, PON1, NHERF2, PRKCD, FAM110B, SELENBP1, ITPR2, ZDHHC8BP, GGT1,
CA12, COLEC12, FAM234B, AMER3, MYO6, RAB27B, CD9, HPGD, EDEM3, KCNMA1, STEAP2, MYC, ADRA2A, AZGP1, CADPS2, SPATA13, AKR1C3, GRIN3A, KLK2, LUZP2, DLX1, EHF, PLEKHF2, RP11-407N17.3, SELENOP,
EDN2, RNASE4, IL1R1, CLU, ETS2, FGFR3, RBM47, SLC22A3, SOX4, DUSP16, ACP3, SLC1A5, KLK4, VIL1, TRIB1, CHRNA2, HOMER2, RHOU, RAP1GAP, ELL2, TNS3, KLK3, STARD10, EPHX2, ACSM3,
ASB9, SLCO5A1, RNF43, TSPAN13, HEBP2, TNC, LAD1, TPD52, FAR2, ST6GAL1, PPP3CA, MARS2, NKX3-1, CLCN5, BCL6, MINDY4, KRT7, SDC1, NME1, SYTL2, INHBB, HK2, GABRE, C2orf72, SMOC1,
SMPDL3A, GSTM3, PHLDB2, BTG1, UGDH, HGF, VCAN, IGFBP3, USP54, FOXRED1, AKAP9, KRT8, TTC39A, PRR15L, SPOCK1, DDIT4, WDR3, GLUD1, ALDH3A2, SLC2A12, GLYATL1, TP53INP1, DDC, BMPR1B, SYBU,
TSPAN8, VPS13A, UNC13B, EPHA4, ZG16B, PTPRB, SORBS1, SCIN, TMPRSS2, RNF144B, AMD1, NPR3, CDH7, DNAJC22, PRLR, TMT1A, AQP3, PRUNE2, TSC22D3, NAAA, RGS2, GJA1, HBP1, PRKAR2B, DSEL,
GUCY1A1, SLC7A2, LPAR3, FAM111B, TLE3, SYNGR2, TRGC1, APLN, GCNT1, NEURL1, MUC13, GALNT7, TPPP3, CREB3L4, SPOCK2, FKBP5, PLPP1, ALB, CYP2C8, SCUBE2, PPP1R1B, SPDEF, CADM2, BKGD, ABCC2
